Gene set: CPC002 HCC515 24H-mefenamic acid-10.0
Species: Homo sapiens
Database: Enrichr library LINCS L1000 Chem Pert
Set type: genes differentially expressed after treatment with a drug or compound
Resource: https://clue.io/

Up-regulated or higher (74):
HRC ARMCX6 CCDC59 POP5 CDK10 CDKL3 SPINK2 SRGN POLR1HASP GAA RNH1 NXT1 ZNF783 DYNLL1 ZNHIT2 CEP57 BOP1 RPL18 ZRSR2 ZNHIT6 CDC14B CREBBP RASGRF1 GABRR2 SIKE1
PLXNA1 ASGR2 C11orf71 ERC2 A1CF SLC30A10 SOX11 ATRX NQO2 ZNF839 ZNF787 CGREF1 SOD2 SLC22A1 ZSCAN12 RPL31 PLSCR4 ZNF79 PRCP RFX1 SLC38A6 GNA15 ZP2 POLR3F ZZEF1
SLC3A2 CAPNS1 ZNHIT1 CAPRIN1 ZSCAN16 ZNF93 SRPK3 RC3H2 CENPM PLXNB1 GAP43 SPPL2B RIMS2 DRD1 SQLE ZNHIT3 PODXL SSTR3 ZNF287 PLS3 ZPBP ZYX PLP1 ZNF84

Down-regulated or lower (70):
CDC14A, CTRB2, FKBP1A, PTGDR, DHX38, HLA-DRA, ABCA6, NR0B1, CTSZ, ZWINT, NOX4, ALDH18A1, NYX, EPS8, CCDC91, IL16, RGS10, LHX1, MARS1, APMAP, COPS8, AP1S1, GAPDH, PMS2P5, KERA,
ST3GAL6, LOC644450, PRNP, ITGB3, HUS1, VIPAS39, MIS18A, PNLIPRP2, ZXDC, ARPC2, EI24, FAM234B, CCL18, MEAK7, CNOT3, ABCA5, PRY, KRT31, PHC1, OSM, AOX1, ENPP1, COCH, ZKSCAN5, PPFIBP2,
F3, KAT7, DOCK9, NR0B2, SUB1, PMPCA, RASA1, ZXDB, COPS7B, HUNK, NR2F6, EIF3M, NPTN, GNAI3, KHDRBS3, WASF3, CDC14B, DNAJC6, RPAIN, MAP3K3
